Gene set: Dabrafenib_NCI-H2030
Species: Homo sapiens
Database: Harmonizome dataset Tahoe Therapeutics Tahoe 100M Perturbation Atlas
Description: Dabrafenib perturbation in NCI-H2030 cell line (Tahoe Therapeutics)
Set type: drug perturbation
Association: gene-drug perturbation associations by differential expression of gene following drug perturbation
Measurement: gene expression by RNA-seq

Increased expression (100):
VIM MT2A MCL1 AKAP12 GRAMD1B RPL19 TFPI2 HSP90AB1 TM4SF1 EIF1 ITGA2 DYNC1H1 ANKRD11 SOD2 HNRNPA1 HSPA8 PYGL TIMP1 MYH9 IGFBP3 SPTBN1 RPL7 FAM107B MACF1 EEF2
DOCK4 RPS12 STC1 LAMC2 RPLP1 TPM3 KIF5B APLP2 PITPNC1 FLNB BNIP3L RPS27 PLEC MAP4K4 EEF1G PPP1R15A RPS17 HSPA5 ERRFI1 CXCL8 NPM1 RPL23 HLA-E RPL37A HSP90B1
CALR COXFA4L3 NRG1 RPL3 RPS8 PABPC1 BMP6 SMOC1 RPS25 STC2 FLNA EEF1A1 GFPT1 UPP1 SLC2A3 ITGB1 ASPH RPL4 SFTPA2 APP HLA-A HYOU1 GOLGB1 RPL31 HNRNPA2B1
ANGPTL4 RPL26 RPS20 RPL11 ARHGEF2 DOCK5 ZEB1 ATF4 PLOD2 TLN1 AGAP1 DNAJC5 ARID1B ASAP2 RPS29 KRT18 RPS3 RPL37 WWOX LRRFIP1 AGO2 SH3KBP1 YWHAZ CDCP1 NUMB

Decreased expression (100):
- PM20D1 (peptidase M20 domain containing 1)
- ROBO2 (roundabout guidance receptor 2)
- POTEF (POTE ankyrin domain family member F)
- ERO1A (endoplasmic reticulum oxidoreductase 1 alpha)
- NEGR1 (neuronal growth regulator 1)
- IGF2 (insulin like growth factor 2)
- GAPDH (glyceraldehyde-3-phosphate dehydrogenase)
- BICC1 (BicC family RNA binding protein 1)
- ERBIN (erbb2 interacting protein)
- FNDC3B (fibronectin type III domain containing 3B)
- FGB (fibrinogen beta chain)
- BASP1 (brain abundant membrane attached signal protein 1)
- ACTG1 (actin gamma 1)
- EFNA5 (ephrin A5)
- EDIL3 (EGF like and discoidin domains 3)
- CYP1B1 (cytochrome P450 family 1 subfamily B member 1)
- PFN1 (profilin 1)
- RASAL2 (RAS protein activator like 2)
- IGFBP4 (insulin like growth factor binding protein 4)
- DST (dystonin)
- PLS3 (plastin 3)
- TTC28 (tetratricopeptide repeat domain 28)
- PRR16 (proline rich 16)
- TRIO (trio Rho guanine nucleotide exchange factor)
- AHR (aryl hydrocarbon receptor)
- NQO1 (NAD(P)H quinone dehydrogenase 1)
- SEMA3A (semaphorin 3A)
- ZBTB20 (zinc finger and BTB domain containing 20)
- RERE (arginine-glutamic acid dipeptide repeats)
- SYNE2 (spectrin repeat containing nuclear envelope protein 2)
- HSP90AA1 (heat shock protein 90 alpha family class A member 1)
- TBL1XR1 (TBL1X/Y related 1)
- HDAC9 (histone deacetylase 9)
- RBM25 (RNA binding motif protein 25)
- INPP4B (inositol polyphosphate-4-phosphatase type II B)
- GPRC5A (G protein-coupled receptor class C group 5 member A)
- MBNL1 (muscleblind like splicing regulator 1)
- WDR43 (WD repeat domain 43)
- SLC38A2 (solute carrier family 38 member 2)
- TPM1 (tropomyosin 1)
- GLIS3 (GLIS family zinc finger 3)
- LPP (LIM domain containing preferred translocation partner in lipoma)
- NTN4 (netrin 4)
- DENND4A (DENN domain containing 4A)
- TOP2A (DNA topoisomerase II alpha)
- SRGAP1 (SLIT-ROBO Rho GTPase activating protein 1)
- EHBP1 (EH domain binding protein 1)
- CCNL1 (cyclin L1)
- BABAM2 (BRISC and BRCA1 A complex member 2)
- ARHGEF28 (Rho guanine nucleotide exchange factor 28)
- RHOA (ras homolog family member A)
- ARHGAP12 (Rho GTPase activating protein 12)
- CITED2 (Cbp/p300 interacting transactivator with ED-rich tail 2)
- VCL (vinculin)
- KMT2E (lysine methyltransferase 2E (inactive))
- ECT2 (epithelial cell transforming 2)
- MAML3 (mastermind like transcriptional coactivator 3)
- CHN1 (chimerin 1)
- MAP3K5 (mitogen-activated protein kinase kinase kinase 5)
- KCNQ5 (potassium voltage-gated channel subfamily Q member 5)
- CNOT1 (CCR4-NOT transcription complex subunit 1)
- ADGRG6 (adhesion G protein-coupled receptor G6)
- MYOF (myoferlin)
- PTP4A1 (protein tyrosine phosphatase 4A1)
- NOP58 (NOP58 ribonucleoprotein)
- NEBL (nebulette)
- AP2B1 (adaptor related protein complex 2 subunit beta 1)
- RBMS3 (RNA binding motif single stranded interacting protein 3)
- FTL (ferritin light chain)
- THBS1 (thrombospondin 1)
- GNAI1 (G protein subunit alpha i1)
- UTRN (utrophin)
- RBPJ (recombination signal binding protein for immunoglobulin kappa J region)
- SAMD4A (sterile alpha motif domain containing 4A)
- IMMP2L (inner mitochondrial membrane peptidase subunit 2)
- SLC35F3 (solute carrier family 35 member F3)
- SMAD2 (SMAD family member 2)
- ANKRD28 (ankyrin repeat domain 28)
- DDAH1 (dimethylarginine dimethylaminohydrolase 1)
- ZNF644 (zinc finger protein 644)
- DGKD (diacylglycerol kinase delta)
- CALD1 (caldesmon 1)
- ZNF207 (zinc finger protein 207)
- PDE8A (phosphodiesterase 8A)
- TGFB2 (transforming growth factor beta 2)
- HNRNPC (heterogeneous nuclear ribonucleoprotein C)
- CDKAL1 (CDKAL1 threonylcarbamoyladenosine tRNA methylthiotransferase)
- MKLN1 (muskelin 1)
- PAWR (pro-apoptotic WT1 regulator)
- TNS3 (tensin 3)
- LMNA (lamin A/C)
- SUPT3H (SPT3 homolog, SAGA and STAGA complex component)
- CHD9 (chromodomain helicase DNA binding protein 9)
- NAMPT (nicotinamide phosphoribosyltransferase)
- ARHGAP29 (Rho GTPase activating protein 29)
- MT1X (metallothionein 1X)
- BZW2 (basic leucine zipper and W2 domains 2)
- CSGALNACT1 (chondroitin sulfate N-acetylgalactosaminyltransferase 1)
- MTHFD1L (methylenetetrahydrofolate dehydrogenase (NADP+ dependent) 1 like)
- ALCAM (activated leukocyte cell adhesion molecule)
